# CTC-559E9.6-ASO_G0267419_AD_04-DEGs

Organism: Homo sapiens
Source: Enrichr library FANTOM6 lncRNA KD DEGs
Set type: genes differentially expressed after knockdown, knockout, mutation or overexpression of the named gene
Resource: https://fantom.gsc.riken.jp/6/

Down-regulated or lower (5):
ATOX1, STRN3, ZNF56P, UBL3, RPS6KB1
